Organism: Homo sapiens
Source: Enrichr library LINCS L1000 Chem Pert
Set type: genes differentially expressed after treatment with a drug or compound
Resource: https://clue.io/

Up-regulated or higher (83):
- ABAT (4-aminobutyrate aminotransferase)
- ACOX1 (acyl-CoA oxidase 1)
- ADH1B (alcohol dehydrogenase 1B (class I), beta polypeptide)
- ASS1 (argininosuccinate synthase 1)
- ATF3 (activating transcription factor 3)
- BAG3 (BAG cochaperone 3)
- BEX3 (brain expressed X-linked 3)
- BLNK (B cell linker)
- BTG3 (BTG anti-proliferation factor 3)
- C6orf62 (chromosome 6 open reading frame 62)
- CCNA1 (cyclin A1)
- CCNG2 (cyclin G2)
- CCPG1 (cell cycle progression 1)
- CDKN1A (cyclin dependent kinase inhibitor 1A)
- CDKN1C (cyclin dependent kinase inhibitor 1C)
- CDS1 (CDP-diacylglycerol synthase 1)
- CLGN (calmegin)
- COL11A1 (collagen type XI alpha 1 chain)
- COL9A3 (collagen type IX alpha 3 chain)
- CPE (carboxypeptidase E)
- CTH (cystathionine gamma-lyase)
- CTSK (cathepsin K)
- CXCL13 (C-X-C motif chemokine ligand 13)
- CXCL8 (C-X-C motif chemokine ligand 8)
- DCN (decorin)
- DNAJB1 (DnaJ heat shock protein family (Hsp40) member B1)
- DNAJB6 (DnaJ heat shock protein family (Hsp40) member B6)
- DNAJC12 (DnaJ heat shock protein family (Hsp40) member C12)
- DUSP2 (dual specificity phosphatase 2)
- EGR1 (early growth response 1)
- ELOVL5 (ELOVL fatty acid elongase 5)
- FABP1 (fatty acid binding protein 1)
- FBXO21 (F-box protein 21)
- FGFR2 (fibroblast growth factor receptor 2)
- FHL1 (four and a half LIM domains 1)
- FOSB (FosB proto-oncogene, AP-1 transcription factor subunit)
- GALNT3 (polypeptide N-acetylgalactosaminyltransferase 3)
- GPM6B (glycoprotein M6B)
- HAPLN1 (hyaluronan and proteoglycan link protein 1)
- HERPUD1 (homocysteine inducible ER protein with ubiquitin like domain 1)
- HEXIM1 (HEXIM P-TEFb complex subunit 1)
- HSPA1A (heat shock protein family A (Hsp70) member 1A)
- HSPA2 (heat shock protein family A (Hsp70) member 2)
- HSPA6 (heat shock protein family A (Hsp70) member 6)
- HSPA8 (heat shock protein family A (Hsp70) member 8)
- HSPH1 (heat shock protein family H (Hsp110) member 1)
- IER3 (immediate early response 3)
- IER5 (immediate early response 5)
- INPP5F (inositol polyphosphate-5-phosphatase F)
- IRF4 (interferon regulatory factor 4)
- ITM2C (integral membrane protein 2C)
- JUNB (JunB proto-oncogene, AP-1 transcription factor subunit)
- KDM3A (lysine demethylase 3A)
- KIF5C (kinesin family member 5C)
- KLF4 (KLF transcription factor 4)
- KLHL21 (kelch like family member 21)
- KLK8 (kallikrein related peptidase 8)
- KRT16 (keratin 16)
- MAB21L2 (mab-21 like 2)
- MAP1LC3B (microtubule associated protein 1 light chain 3 beta)
- MT1M (metallothionein 1M)
- MTSS1 (MTSS I-BAR domain containing 1)
- NFIL3 (nuclear factor, interleukin 3 regulated)
- NFKBIA (NFKB inhibitor alpha)
- NOTCH1 (notch receptor 1)
- NUPR1 (nuclear protein 1, transcriptional regulator)
- PAPSS2 (3'-phosphoadenosine 5'-phosphosulfate synthase 2)
- PMAIP1 (phorbol-12-myristate-13-acetate-induced protein 1)
- RGS2 (regulator of G protein signaling 2)
- RHOQ (ras homolog family member Q)
- SAT1 (spermidine/spermine N1-acetyltransferase 1)
- SELENOW (selenoprotein W)
- SEMA3C (semaphorin 3C)
- SERPINA3 (serpin family A member 3)
- SHC1 (SHC adaptor protein 1)
- SLC38A1 (solute carrier family 38 member 1)
- SLC39A14 (solute carrier family 39 member 14)
- SPON1 (spondin 1)
- STOM (stomatin)
- TCFL5 (transcription factor like 5)
- TFRC (transferrin receptor)
- TOB1 (transducer of ERBB2, 1)
- TSPAN7 (tetraspanin 7)

Down-regulated or lower (65):
S100A11, FEN1, ASPH, AREG, NRG1, TACSTD2, SLC3A1, SLC2A3, KRT7, GNG11, PTHLH, ALDH1A1, CDC20, CDC25A, ECM1, LTF, HS3ST1, IL1A, FAS, MYC, ANPEP, TMEM176B, ARL4C, SNAP25, GABRP,
NUP62, DKK1, SHB, CXCL14, TIMM13, NEFL, TCN1, PSRC1, CCL2, PTPRO, PDZK1, RAB13, INAVA, CCN1, TCERG1, HOXB2, AURKA, KCNJ15, SCG5, CCNF, MET, ADORA2B, TLR4, THBS1, EREG,
PODXL, NETO2, RGS4, RRS1, CYTH1, RIN2, AZGP1, DPP4, BHLHE40, EDN1, AMIGO2, HMGA2, CEP170, FOSL1, SUV39H1

Gene list: LJP005 HS578T 3H-XMD16-144-10
